# LJP006 HME1 3H-afatinib-10

Organism: Homo sapiens
Source: Enrichr library LINCS L1000 Chem Pert
Set type: genes differentially expressed after treatment with a drug or compound
Resource: https://clue.io/

Up-regulated or higher (71):
AARS1 ABHD4 ADH1B ASNS ATF3 ATF4 BLNK C1R C1S CARS1 CBR3 CDKN1B CEP57 CHAC1 CRYAB CSRP2 CTH CXCL12 CYP1B1 DAPK1 DDIT3 DDIT4 DOK5 ERP29 FABP7
FMO2 GABRP GATA3 GPM6B GYPC HERPUD1 HMOX1 ICAM2 IFI30 IFRD1 IGFBP5 KYAT3 MATN2 MMP7 NFIL3 NIBAN1 NMI NQO1 NR2F2 NUPR1 PCK2 PHGDH PLAAT4 PLAC8 PLXNB2
PNMA2 PROM1 PSAT1 PSIP1 PSPH QPRT RASGRP1 RNASET2 SARS1 SERPINA3 SHMT2 STEAP3 TBC1D31 TFF1 TNFSF10 TRIB3 TSC22D3 TXNIP UCP2 WARS1 XBP1

Down-regulated or lower (95):
ACTR2, ADO, ADRB2, ALOX5AP, AMD1, AREG, ASPH, ATP2A2, BCL2A1, CALM1, CCL20, CCND1, CCNE2, CDC25A, CDCA4, CDK6, CEMIP2, CPM, CRK, CSGALNACT1, CXCL1, CXCL8, DDX17, DDX21, DDX3Y,
DEFB1, DICER1, DUSP4, DUSP6, EGR3, ENC1, EREG, ERO1A, FASTKD5, FKBP1A, FOXO1, GLIPR1, GMFB, GPRC5A, HBEGF, HMGA2, IER3, IL1B, INHBA, ITGAV, JAG1, JMJD6, KRT23, LAPTM4B, LCN2,
LYPLA1, MAGEA3, MAGEA4, MAGEA6, MIR22HG, MMP9, MYC, NETO2, NOP56, PFN2, PHLDA1, PHLDA2, PI3, PLOD2, PNP, PON2, PPIF, PTGS2, PTPRE, RBM12, RBM3, RRS1, SERPINA1, SERPINB2, SERPINI1,
SFTPB, SGK1, SMAD3, SPINK1, SPP1, SPRY2, SPTSSA, SYNCRIP, TFPI2, THAP11, THBD, TIPARP, TLR4, TM4SF1, TTR, UBE2D1, UGDH, WSB2, YRDC, ZMIZ1
